# CPD002 MCF7 6H-tosufloxacin hydrochloride-10.0

Organism: Homo sapiens
Source: Enrichr library LINCS L1000 Chem Pert
Set type: genes differentially expressed after treatment with a drug or compound
Resource: https://clue.io/

Up-regulated or higher (27):
- IDUA (alpha-L-iduronidase)
- SND1-IT1 (SND1 intronic transcript 1)
- WASHC3 (WASH complex subunit 3)
- LPAR2 (lysophosphatidic acid receptor 2)
- TAX1BP1 (Tax1 binding protein 1)
- DYRK2 (dual specificity tyrosine phosphorylation regulated kinase 2)
- POU3F2 (POU class 3 homeobox 2)
- TGM1 (transglutaminase 1)
- YRDC (yrdC N6-threonylcarbamoyltransferase domain containing)
- ZNF10 (zinc finger protein 10)
- TAF6 (TATA-box binding protein associated factor 6)
- INTS9 (integrator complex subunit 9)
- IGF2BP2 (insulin like growth factor 2 mRNA binding protein 2)
- POLR2I (RNA polymerase II subunit I)
- KRT4 (keratin 4)
- NCR1 (natural cytotoxicity triggering receptor 1)
- NPAS2 (neuronal PAS domain protein 2)
- TGFBR2 (transforming growth factor beta receptor 2)
- CARD8 (caspase recruitment domain family member 8)
- OGDH (oxoglutarate dehydrogenase)
- CDK16 (cyclin dependent kinase 16)
- NOP14-AS1 (NOP14 antisense RNA 1)
- COPS7B (COP9 signalosome subunit 7B)
- AASS (aminoadipate-semialdehyde synthase)
- CNPPD1 (cyclin Pas1/PHO80 domain containing 1)
- XK (X-linked Kx blood group antigen, Kell and VPS13A binding protein)
- LIMK2 (LIM domain kinase 2)

Down-regulated or lower (40):
MBOAT7 C1orf35 APRT MTCL1 FXR1 DRD1 PHKG2 FMO2 AOX1 PLS3 AKR1C1 PPP2R3C GJB3 ASGR2 ARIH1 ASCC3 CASP6 ATP2B2 RASGRF1 CD84 CDIP1 CPN2 CALM1 EVX1 BCAT2
ALMS1 AMZ2 TBC1D31 ITGA8 GUF1 PLEKHM1 CLDN15 KXD1 GOSR1 UBE3C C3 APBA1 NOP14-AS1 PLEKHJ1 CDK5R1
